BRD-K08547377_-666_A549_6.0_h_10.0_um
Homo sapiens, Harmonizome dataset LINCS L1000 CMAP Signatures of Differentially Expressed Genes for Small Molecules

Set type: small molecule perturbation
Association: gene-small molecule associations by differential expression of gene following small molecule perturbation
Measurement: gene expression by L1000 assay

Increased expression (124):
- SLC25A1 (solute carrier family 25 member 1)
- LPAR6 (lysophosphatidic acid receptor 6)
- HIC2 (HIC ZBTB transcriptional repressor 2)
- COL1A1 (collagen type I alpha 1 chain)
- BEX4 (brain expressed X-linked 4)
- IL1R2 (interleukin 1 receptor type 2)
- CALM3 (calmodulin 3)
- DNMT3A (DNA methyltransferase 3 alpha)
- FHL1 (four and a half LIM domains 1)
- KRT15 (keratin 15)
- GATA2 (GATA binding protein 2)
- IGFBP5 (insulin like growth factor binding protein 5)
- TRIM22 (tripartite motif containing 22)
- ISL1 (ISL LIM homeobox 1)
- BTG2 (BTG anti-proliferation factor 2)
- CD52 (CD52 molecule)
- ATF3 (activating transcription factor 3)
- SUPV3L1 (Suv3 like RNA helicase)
- GAGE3
- C5AR1 (complement C5a receptor 1)
- RGCC (regulator of cell cycle)
- NXN (nucleoredoxin)
- CHMP4A (charged multivesicular body protein 4A)
- CRKL (CRK like proto-oncogene, adaptor protein)
- CXADR (CXADR cell adhesion molecule)
- CD36 (CD36 molecule (CD36 blood group))
- TMEM158 (transmembrane protein 158)
- MPZL2 (myelin protein zero like 2)
- PEG10 (paternally expressed 10)
- RCBTB2 (RCC1 and BTB domain containing protein 2)
- CCL20 (C-C motif chemokine ligand 20)
- GNA15 (G protein subunit alpha 15)
- S100A8 (S100 calcium binding protein A8)
- CSTA (cystatin A)
- GRB7 (growth factor receptor bound protein 7)
- FGFR2 (fibroblast growth factor receptor 2)
- CPE (carboxypeptidase E)
- ISYNA1 (inositol-3-phosphate synthase 1)
- SCGB1D2 (secretoglobin family 1D member 2)
- LIMK2 (LIM domain kinase 2)
- ZNF331 (zinc finger protein 331)
- MMP9 (matrix metallopeptidase 9)
- GADD45A (growth arrest and DNA damage inducible alpha)
- SLC6A8 (solute carrier family 6 member 8)
- GAS6 (growth arrest specific 6)
- ALB (albumin)
- APOB (apolipoprotein B)
- ZNF91 (zinc finger protein 91)
- IFNAR1 (interferon alpha and beta receptor subunit 1)
- TRDV3 (T cell receptor delta variable 3)
- 1060P11.3
- MAFF (MAF bZIP transcription factor F)
- CASP1 (caspase 1)
- GRAMD2B (GRAM domain containing 2B)
- KRT5 (keratin 5)
- RPL10 (ribosomal protein L10)
- CD40 (CD40 molecule)
- FLT1 (fms related receptor tyrosine kinase 1)
- BLNK (B cell linker)
- THBS2 (thrombospondin 2)
- MXRA5 (matrix remodeling associated 5)
- STON1 (stonin 1)
- SEMA3C (semaphorin 3C)
- CEP70 (centrosomal protein 70)
- PTPRF (protein tyrosine phosphatase receptor type F)
- NID1 (nidogen 1)
- ZNF586 (zinc finger protein 586)
- PPOX (protoporphyrinogen oxidase)
- DLK1 (delta like non-canonical Notch ligand 1)
- TRIM13 (tripartite motif containing 13)
- TRIM2 (tripartite motif containing 2)
- CHST15 (carbohydrate sulfotransferase 15)
- RAD51AP1 (RAD51 associated protein 1)
- GREM1 (gremlin 1, DAN family BMP antagonist)
- HOXB6 (homeobox B6)
- FEZ1 (fasciculation and elongation protein zeta 1)
- DNAJB6 (DnaJ heat shock protein family (Hsp40) member B6)
- MME (membrane metalloendopeptidase)
- SESN1 (sestrin 1)
- COLEC12 (collectin subfamily member 12)
- ZNF195 (zinc finger protein 195)
- CHN1 (chimerin 1)
- LAMP3 (lysosome associated membrane protein 3)
- HCAR3 (hydroxycarboxylic acid receptor 3)
- CPA3 (carboxypeptidase A3)
- IRF6 (interferon regulatory factor 6)
- MFAP5 (microfibril associated protein 5)
- GATA3 (GATA binding protein 3)
- NPTX2 (neuronal pentraxin 2)
- F11R (F11 receptor)
- S100A9 (S100 calcium binding protein A9)
- ZNF395 (zinc finger protein 395)
- KRT19 (keratin 19)
- CD74 (CD74 molecule)
- EOGT (EGF domain specific O-linked N-acetylglucosamine transferase)
- SCGB2A1 (secretoglobin family 2A member 1)
- BTG3 (BTG anti-proliferation factor 3)
- PIK3CA (phosphatidylinositol-4,5-bisphosphate 3-kinase catalytic subunit alpha)
- PDZD2 (PDZ domain containing 2)
- FBLN1 (fibulin 1)
- DEPP1 (DEPP autophagy regulator 1)
- HOXB2 (homeobox B2)
- SALL2 (spalt like transcription factor 2)
- ACKR3 (atypical chemokine receptor 3)
- MX1 (MX dynamin like GTPase 1)
- CRABP2 (cellular retinoic acid binding protein 2)
- FILIP1L (filamin A interacting protein 1 like)
- MMP19 (matrix metallopeptidase 19)
- DKK3 (dickkopf Wnt signaling pathway inhibitor 3)
- SCUBE2 (signal peptide, CUB domain and EGF like domain containing 2)
- TRIB3 (tribbles pseudokinase 3)
- ANPEP (alanyl aminopeptidase, membrane)
- TMEM204 (transmembrane protein 204)
- VTCN1 (V-set domain containing T cell activation inhibitor 1)
- COL11A1 (collagen type XI alpha 1 chain)
- NCF2 (neutrophil cytosolic factor 2)
- AZGP1 (alpha-2-glycoprotein 1, zinc-binding)
- SCGB2A2 (secretoglobin family 2A member 2)
- SULF1 (sulfatase 1)
- GSTA1 (glutathione S-transferase alpha 1)
- FAIM (Fas apoptotic inhibitory molecule)
- FGR (FGR proto-oncogene, Src family tyrosine kinase)
- PLXNB2 (plexin B2)
- MMP2 (matrix metallopeptidase 2)

Decreased expression (93):
LYPLA1, RPL27A, AK1, MAST4, MAP7, CLIC4, FKBP11, BACE2, FABP5, RPL38, CPS1, FOLR1, CXCL5, PTP4A2, PRKCZ, PTTG1, CKS2, NRIP1, TNPO1, IGFBP4, ALDH3A1, UBE2S, SPTBN1, PCDH9, MARCKS,
TFF1, ME1, KIF14, PDLIM5, EIF5A, ZBTB38, SLC16A4, TGFBI, CST3, ARL6IP1, MET, AURKA, SORD, TM4SF1, MYLK, EIF1AY, SRPX, SLC4A4, AGR2, PLK1, C1S, TMEM47, CDH2, S100P, CENPF,
KIF20A, CIT, UBE2C, GMDS, HOMER1, CENPA, TGFBR2, CYBA, CDKN3, MRPS2, NFIB, UGCG, S100A11, LAMC1, DLGAP5, RPL37A, EIF4B, SRGN, AQP3, SPATS2L, RNF167, MALL, TFPI, JPT1, CXCL8,
CEACAM5, STX1A, TSPAN8, SLC27A2, ARL6IP5, SMAD3, CTSC, CXCL1, KRT10, NOTCH2, BASP1, KBTBD11, RPS11, RBM47, SEMA4D, TCIM, ECI2, DDX3Y
